Organism: Homo sapiens
Source: Enrichr library Old CMAP
Set type: genes differentially expressed after treatment with a drug or compound
Resource: http://www.broadinstitute.org/cmap/

Up-regulated or higher (100):
ACAD10, ACTR3B, AKAP12, ALDH4A1, AP4S1, AQP3, ARG2, ARL14, BCL11A, BTN3A2, CASP1, CATSPERZ, CAV2, CCNO, CD24, CD55, CDKN1A, CEACAM5, CEMIP, CHST3, CIRSR, CNKSR1, COBL, CPPED1, CREM,
CSNK1E, CTH, DHRS9, DICER1, ELF3, ESR1, EZH1, GLG1, GPRC5A, HIRA, HSPB8, ICAM1, IGF1R, IKBKE, IL11, IL1R2, IL33, IL33R, IL6, INO80B, ISG20, JAG2, KCTD12, KMT5A, KRT17,
KRT8P12, LAMC2, LOC202181, LRRC37A3, MAGEH1, MANBA, MAP7, MBD3, MEAK7, METTL25B, MYC, NAAA, NPR3, OGFR, PARD3, PIK3IP1, PPT2, PTGES, PTGS2, RAB40B, RANGAP1, RARA, RDH11, RRBP1, S100P,
SAPCD1, SCYL3, SERPINB3, SIPA1L3, SLC25A16, SLC30A1, SMIM8, SMOX, SNAPC4, SND1-IT1, SSH3, STC1, STC2, SUGP1, SYDE1, TCTN1, TESK2, TFF2, TFPI2, TGFB2, TRMT61A, TUBA3C, ZNF134, ZNF444, ZSCAN31

Down-regulated or lower (100):
TUBGCP5, EAF2, ERMP1, FZD3, NXPH4, KBTBD4, IGFLR1, PSENEN, CYP17A1, GTF3C4, ALPK1, GMPR, ABITRAM, SCYL2, CAND2, INPP5K, ALDH18A1, TNFRSF12A, NDRG4, NKX3-2, APOL6, PLP2, SH3BGRL3, SLC25A28, TCTA,
ARRB2, UPK3B, ATP13A2, ZNF324, FZD8, CEP85, EGR2, CRADD, RHOC, NRSN2, FSD1, EEF2KMT, MMP1, SERPIND1, DNAJC28, FANCE, LOXL1, KRT15, MPI, ALDH2, EXOC5, TNFSF9, CCN2, CDC37, LINC01963,
ACIN1, PRMT7, CTSF, ALG3, YIPF5, PLAU, AKR1B1, CCT6B, EHD3, NECAB3, IL4R, ZNF137P, ASAP1, MDK, H4C2, MAGEA6, MFSD11, PLD3, HOXA1, TMEM230, KLHL28, NABP1, OCLN, POLR2J2, H1-3,
TNFRSF14, LGALS3BP, SAMD9, CDA, GPATCH2L, PIGZ, FAM186A, ERN2, BCAS3, GPR87, CALCOCO1, COMMD10, TMCC2, ZNF254, ZNF136, ABCA7, ZNF665, GPX2, EN1, TENM4, SLC67A1, PSAT1, ABHD18, SCN10A, PGD

Set: "16,16-dimethylprostaglandin E2"-6562
